Gene list: LJP006 HS578T 24H-mitoxantrone-0.37
Species: Homo sapiens
Database: Enrichr library LINCS L1000 Chem Pert
Set type: genes differentially expressed after treatment with a drug or compound
Resource: https://clue.io/

Up-regulated or higher (137):
ABCA1, ABCG1, ACSL5, ADH1B, AGTR1, ALOX5, ARHGAP29, ASPN, ASS1, ATF3, ATF5, BAMBI, BMP4, BTG2, BTG3, C1orf116, CBR3, CCN2, CD24, CD36, CD55, CD9, CDKN1A, CFB, CKS2,
CLDN1, CLEC2B, CMAHP, COL11A1, CTSV, CXADR, CXCL14, CYP2E1, CYP4B1, DACH1, DCLK1, DCN, DDB2, DERL1, DUSP6, E2F2, EMP1, ETV1, ETV5, F2RL1, FABP4, FCGR3B, FEN1, FLG, FZD6,
GADD45B, GATA3, GBP1, GCH1, GDF15, GLRX, GPR37, GPRC5A, H1-2, H2BC12, H2BC12L, H2BC5, H2BC6, H2BC7, H2BC8, H3C10, H4C8, HDAC9, HERC5, HEXIM1, HLA-DQA1, HLA-DQB1, HOXB6, IFI27, IFI44,
IFIH1, IFIT1, IFIT2, IFIT3, IL13RA2, IRS2, ISG15, JAG1, KCNK1, KLF4, KLF5, KLK10, LAMP3, LAPTM4B, LORICRIN, MAFF, MAGEA3, MAGEA6, MBD4, MCOLN1, MFAP3L, MX1, MYB, NR4A2, OAS1,
PDGFRL, PDHX, PERP, PIK3R3, PLN, PMAIP1, PNP, PPL, RBKS, RGS2, RNASE1, RNF167, RSAD2, S100A13, S100A8, S100A9, SCNN1A, SLC25A4, SLCO1B3, SP110, SRSF6, SRSF7, STAT1, TCIM, TFAP2C,
TFRC, TGFA, TLR4, TNFSF10, TOB1, TRIB2, TRIM29, UBR7, WT1, ZDHHC11, ZFAND5, ZNF331

Down-regulated or lower (122):
ENO1, MYO10, ITM2A, ZIC1, LDLR, OLFM4, LPP, JAK1, ASNS, CKAP4, PHGDH, LYPLA1, IARS1, MATN2, UCHL1, ABCC4, COG5, ELN, CSRP1, STX1A, OXTR, ACTC1, FAM171A1, MICAL2, MGLL,
XYLT1, CBX5, PIP, KCNMA1, FLNA, TNC, TRIO, MAP4, MSMO1, NME4, PLPP3, EIF4EBP1, EPRS1, PPA1, CYTL1, UGDH, TFF3, SCD, ENPP2, SOBP, ABR, CYP51A1, CUX1, NIBAN1, CLIP3,
SLC7A11, PYCR1, TCN1, VCL, SCG5, YWHAE, PFKP, HERPUD1, GALNT10, DDIT4, MEIS2, WNT5A, AHNAK, AKR1B10, MAP1B, MDFIC, XBP1, CREB3L1, DCTD, ANXA6, HMOX1, MXRA7, ASCC3, CBS, BEX1,
PGAM1, IFRD2, GRB10, AGT, GSTP1, LYZ, AARS1, SNAP25, MAP4K4, B3GNT1, AUTS2, EHD2, ZMIZ1, ADCY1, CA1, TRAF3, ZFP36L1, KIF1B, BCAT1, INSIG1, TTC3, CXCL12, JCHAIN, ATP6V1D, TNS1,
CD44, SLC38A1, LARP1, RGS10, FLNB, HMGCS1, PLK1, NR3C1, TPM1, TFF1, CAPNS1, SVIL, DENND5A, STEAP1, BIN1, SLC25A37, ITGA5, DIXDC1, TM9SF3, VCAM1, CERK, APOD
